Organism: Homo sapiens
Source: Harmonizome dataset NIBR DRUG-seq U2OS MoA Box Gene Expression Profiles
Set type: drug perturbation
Association: gene-drug perturbation associations by differential expression of gene following drug perturbation
Measurement: gene expression by RNA-seq

Increased expression (5):
- TIMM8B (translocase of inner mitochondrial membrane 8 homolog B)
- BATF (basic leucine zipper ATF-like transcription factor)
- LSM7 (LSM7 homolog, U6 small nuclear RNA and mRNA degradation associated)
- LAGE3 (L antigen family member 3)
- PMEPA1 (prostate transmembrane protein, androgen induced 1)

Decreased expression (3):
- PEX13 (peroxisomal biogenesis factor 13)
- SART3 (spliceosome associated factor 3, U4/U6 recycling protein)
- DHRS2 (dehydrogenase/reductase 2)

Set: AD-83-MW95_10uM
Dose=10uM, Caffeine, Adenosine A2a receptor antagonist;Chitinase antagonist targeting ADORA2A, CHIA (Novartis, 2519)
Link: https://pubchem.ncbi.nlm.nih.gov/compound/2519
